# BRD-K69840642_HDAC6 inhibitor ISOX_MCF7_6.0_h_10.0_um

Organism: Homo sapiens
Source: Harmonizome dataset LINCS L1000 CMAP Signatures of Differentially Expressed Genes for Small Molecules
Set type: small molecule perturbation
Association: gene-small molecule associations by differential expression of gene following small molecule perturbation
Measurement: gene expression by L1000 assay

Increased expression (144):
- PRUNE2 (prune homolog 2 with BCH domain)
- KCTD5 (potassium channel tetramerization domain containing 5)
- VAMP1 (vesicle associated membrane protein 1)
- IFI27 (interferon alpha inducible protein 27)
- RAB5B (RAB5B, member RAS oncogene family)
- SRGN (serglycin)
- QSOX1 (quiescin sulfhydryl oxidase 1)
- ANKRD46 (ankyrin repeat domain 46)
- IFI6 (interferon alpha inducible protein 6)
- FN1 (fibronectin 1)
- RPS6KA2 (ribosomal protein S6 kinase A2)
- ALDOC (aldolase, fructose-bisphosphate C)
- MAP1LC3B (microtubule associated protein 1 light chain 3 beta)
- AKAP12 (A-kinase anchoring protein 12)
- CYLD (CYLD lysine 63 deubiquitinase)
- YPEL5 (yippee like 5)
- INSIG1 (insulin induced gene 1)
- MCOLN1 (mucolipin TRP cation channel 1)
- ATP6V1D (ATPase H+ transporting V1 subunit D)
- FUCA1 (alpha-L-fucosidase 1)
- CCDC92 (coiled-coil domain containing 92)
- PRSS3 (serine protease 3)
- EPAS1 (endothelial PAS domain protein 1)
- LIPA (lipase A, lysosomal acid type)
- CRLF1 (cytokine receptor like factor 1)
- TBPL1 (TATA-box binding protein like 1)
- S100A8 (S100 calcium binding protein A8)
- PCP4 (Purkinje cell protein 4)
- SERPINE2 (serpin family E member 2)
- RAB40B (RAB40B, member RAS oncogene family)
- CAP1 (cyclase associated actin cytoskeleton regulatory protein 1)
- WDTC1 (WD and tetratricopeptide repeats 1)
- TUFT1 (tuftelin 1)
- NET1 (neuroepithelial cell transforming 1)
- UBR7 (ubiquitin protein ligase E3 component n-recognin 7)
- LGALS4 (galectin 4)
- CGRRF1 (cell growth regulator with ring finger domain 1)
- RGS2 (regulator of G protein signaling 2)
- SH3BGRL3 (SH3 domain binding glutamate rich protein like 3)
- RRAGD (Ras related GTP binding D)
- CLDND1 (claudin domain containing 1)
- CALM1 (calmodulin 1)
- CD9 (CD9 molecule)
- PLA2G15 (phospholipase A2 group XV)
- NT5E (5'-nucleotidase ecto)
- TSPAN7 (tetraspanin 7)
- AAMDC (adipogenesis associated Mth938 domain containing)
- TRIM2 (tripartite motif containing 2)
- MAGEB2 (MAGE family member B2)
- PIK3CD (phosphatidylinositol-4,5-bisphosphate 3-kinase catalytic subunit delta)
- TIPARP (TCDD inducible poly(ADP-ribose) polymerase)
- VCAM1 (vascular cell adhesion molecule 1)
- GRN (granulin precursor)
- ARHGAP29 (Rho GTPase activating protein 29)
- EYA1 (EYA transcriptional coactivator and phosphatase 1)
- IDI1 (isopentenyl-diphosphate delta isomerase 1)
- TMEM158 (transmembrane protein 158)
- ETV5 (ETS variant transcription factor 5)
- DNAJB1 (DnaJ heat shock protein family (Hsp40) member B1)
- TLE4 (TLE family member 4, transcriptional corepressor)
- NPC1 (NPC intracellular cholesterol transporter 1)
- LPIN2 (lipin 2)
- MGST3 (microsomal glutathione S-transferase 3)
- CYB5R1 (cytochrome b5 reductase 1)
- FOXO4 (forkhead box O4)
- PEG10 (paternally expressed 10)
- MAGED1 (MAGE family member D1)
- CLIC5 (CLIC family member 5)
- GRK5 (G protein-coupled receptor kinase 5)
- AP3S1 (adaptor related protein complex 3 subunit sigma 1)
- CEMIP (cell migration inducing hyaluronidase 1)
- ITM2C (integral membrane protein 2C)
- DPYSL2 (dihydropyrimidinase like 2)
- TMEM41B (transmembrane protein 41B)
- EPHX1 (epoxide hydrolase 1)
- RBP1 (retinol binding protein 1)
- NOSIP (nitric oxide synthase interacting protein)
- SLC24A3 (solute carrier family 24 member 3)
- KCNMA1 (potassium calcium-activated channel subfamily M alpha 1)
- DYRK3 (dual specificity tyrosine phosphorylation regulated kinase 3)
- KIF5C (kinesin family member 5C)
- SST (somatostatin)
- SMTN (smoothelin)
- TUBA4A (tubulin alpha 4a)
- MSMO1 (methylsterol monooxygenase 1)
- FAM171A1 (family with sequence similarity 171 member A1)
- GLRX (glutaredoxin)
- MAN1A1 (mannosidase alpha class 1A member 1)
- MMD (monocyte to macrophage differentiation associated)
- CYFIP2 (cytoplasmic FMR1 interacting protein 2)
- RAB29 (RAB29, member RAS oncogene family)
- CCND3 (cyclin D3)
- LPIN1 (lipin 1)
- SLC2A6 (solute carrier family 2 member 6)
- VIM (vimentin)
- MXRA7 (matrix remodeling associated 7)
- CDKN1C (cyclin dependent kinase inhibitor 1C)
- CCNG2 (cyclin G2)
- SAT1 (spermidine/spermine N1-acetyltransferase 1)
- ZBTB18 (zinc finger and BTB domain containing 18)
- ARHGEF18 (Rho/Rac guanine nucleotide exchange factor 18)
- CMAHP (cytidine monophospho-N-acetylneuraminic acid hydroxylase, pseudogene)
- CP (ceruloplasmin)
- TXNIP (thioredoxin interacting protein)
- 1060P11.3
- GOLGA7 (golgin A7)
- HMGCS1 (3-hydroxy-3-methylglutaryl-CoA synthase 1)
- PSMB9 (proteasome 20S subunit beta 9)
- CALCOCO2 (calcium binding and coiled-coil domain 2)
- MBNL2 (muscleblind like splicing regulator 2)
- RAP1GAP (RAP1 GTPase activating protein)
- LDHB (lactate dehydrogenase B)
- STXBP1 (syntaxin binding protein 1)
- MOSPD1 (motile sperm domain containing 1)
- GNAI2 (G protein subunit alpha i2)
- WFS1 (wolframin ER transmembrane glycoprotein)
- SLC12A2 (solute carrier family 12 member 2)
- WIPI1 (WD repeat domain, phosphoinositide interacting 1)
- BNIP3L (BCL2 interacting protein 3 like)
- CCL20 (C-C motif chemokine ligand 20)
- NEU1 (neuraminidase 1)
- SPAG9 (sperm associated antigen 9)
- ARHGEF4 (Rho guanine nucleotide exchange factor 4)
- TKTL1 (transketolase like 1)
- CD47 (CD47 molecule)
- CTSA (cathepsin A)
- NCAM1 (neural cell adhesion molecule 1)
- TNS1 (tensin 1)
- FAM117A (family with sequence similarity 117 member A)
- MVP (major vault protein)
- PBXIP1 (PBX homeobox interacting protein 1)
- HSPA1A (heat shock protein family A (Hsp70) member 1A)
- LMO3 (LIM domain only 3)
- PCK1 (phosphoenolpyruvate carboxykinase 1)
- ITM2A (integral membrane protein 2A)
- SCML1 (Scm polycomb group protein like 1)
- HECA (HECA ribonucleoprotein granule regulator)
- WASF1 (WASP family member 1)
- MLF1 (myeloid leukemia factor 1)
- PNMA2 (PNMA family member 2)
- REEP1 (receptor accessory protein 1)
- PRKCA (protein kinase C alpha)
- NPTX2 (neuronal pentraxin 2)
- CORO1A (coronin 1A)

Decreased expression (124):
CYB561, KRT15, IRAK1, XBP1, EIF4B, ZBTB1, BCL6, ANP32B, P3H2, PRR11, ID1, ESRP1, BAG1, GATA3, FXYD3, SLC39A6, SLC19A1, TPBG, KRT14, GPNMB, DLG5, TFDP1, IRS2, GOLGA4, POSTN,
MSMB, AKAP8, MYOF, FBXO11, AZGP1, GABPB1, KEAP1, TSKU, HSPB8, CKAP4, CYP1B1, SENP6, GPM6B, ESR1, NFKBIA, KRT17, IGF1R, GREB1, TBX2, KLF4, SORD, NSMAF, SERPINA3, NINJ1, MLPH,
CCND1, LTF, EPCAM, KRT19, SPRY2, SPATS2L, MARCKS, LMNB1, NUP62, TIMM13, S100A2, TBC1D9, KPNB1, SRP72, RAD23B, KRT7, DST, TUSC3, ATF1, ALDH3A1, FHL2, NUDT4, SEC22B, SNRPE, SFRP1,
POLR3E, MAFB, TLCD3A, ZNF721, COL5A2, JADE2, CCNA2, AK4, EIF5A, PPFIBP2, ING3, RAB25, NPY1R, TACSTD2, TARBP1, NRIP1, ADAM12, MYC, CD93, ATF5, UBE2E3, SUV39H1, YWHAE, CDH1, ECPAS,
PPIF, SPINT2, MRPS30, KYNU, ANK3, IFRD2, SPDEF, SOX4, DKK1, TFF1, SFPQ, PLK1, AGR2, AP1M2, RRS1, DCLK1, HOXB7, CDC50B, EIF4G1, CPE, GALNT7, PDGFA, MECOM, SLC2A10
